Ampicillin-2000 mg/kg in CMC-Rat-Kidney-3d
Rattus norvegicus, Enrichr library DrugMatrix

Set type: genes differentially expressed in rat or human cells and tissues after a compound
Resource: https://ntp.niehs.nih.gov/drugmatrix/

Up-regulated or higher (329):
Eef1e1, Ube2e2, Chrac1, Klk1b3, Itm2c, Rps3a, Gda, Lmcd1, Mcrip2, Ndufa5, Nudt7, Hpgd, Naxe, Abcb6, Uqcc2, Eif2s2, Cryzl1, Cox14, Auh, Retreg1, Eif4a1, Med11, Cryz, Arl4a, Upp1,
Tmlhe, Pfdn5, Dstn, Ube2b, Pex39, Ppa1, Tgoln2, Rnf139, Emc3, Ctsl, Ehhadh, Cdc42, Slc25a4, Btf3l4, Pawr, Tceal9, Sec11a, Ran, Wdr11, Hdip1, Nat8f3, Cstb, S100a16, Psma2, Prdx2,
Pth2r, Ttc1, Ipo7, Cib1, Atp5po, Dnajc24, Pnrc2, Hspbap1, LOC302085, Cmc1, Nme1, Eif2s1, Gemin6, Mat2b, Ciao2a, Tmem50a, Smim26, Dcn, Adi1, Npm1, Ephx2, Rpl32, Lrrc42, Mob4, Glrx3,
Sub1, RGD1561181, Erlin1, Slco1a1, Psmb4, Dus1l, Cept1, Comt, Slc22a1, Psme1, Rab17, Med21, Gdi2, Uqcrh, Rhoc, St3gal6, Atp5mc1, Rbm18, Dph3, Gnpnat1, Polr1h, Zfyve21, Rps6, Rmdn1, Nedd8,
Cdh1, Rps10, Nfe2l2, Selenoh, Nlgn2, Tmem11, Tagln, Calm2, Arpc1a, Rab11a, Tsc22d3, Skic8, Arf4, Lyz2, Dram2, Mrpl41, Tnfrsf9, Rho, Hsbp1, Apoo, Igfbp3, Rbp1, Pgcka1, Glyatl2, Acsl4,
Mrps7, Emc2, Cbr4, Rab5if, Yrdc, Polr2f, Ppie, Paxx, Lgals1, Ccdc126, Mgmt, Vps29, Resf1, Tmed7, Selenow, Pdcd2, Brk1, Pet100, Sesn1, Rnaset2, Cpa3, Ltap1, Cmpk1, Usp3, Mrpl53,
Gmfg, Cct2, Sult1a1, Dnaja2, Tspan8, Uqcrc2, Pnrc1, Hdhd2, Cltrn, Tmem14c, Inmt, Cdo1, Sertad1, Hsd17b10, Mpc1, Dnajc15, Psmd6, Crb3, Tmem252, Mrps14, Slco1a8, Clpp, Pdcd6ip, Bet1, Psmb3,
Coq3, C5h1orf210, Timm8a1, Bdh2, Crem, Sc5d, Cebpd, Aspa, Smim7, Tbca, Washc3, Hmgb1, Hspe1, Cox7b, Popdc2, Ndufb11, Eci3, Phpt1, Trpm7, Tmem208, Rps17, Ifrd1, Tmem256, Polr2g, RT1-Da,
Bzw1, Vmp1, Sult1c2a, Hmga2, Cmbl, LOC690109, Commd6, Snrpel1, Timcc, Ccdc80, Tmem126a, C1h11orf58, S100a4, Mgp, RGD1565157, Lsm3, Pdcd6, Arl6, Emb, Txndc12, Hypk, Emcn, Timm10, Dusp7, Higd2a,
Cinp, Arl1, Mccc1, Psph, C1galt1c1, Mrpl16, Mdh2, Brox, Ptcd3, Bud31, Ppp1ca, Mmp14, Fmc1, Rpl35a, Grpel1, Calml4, Ppp1cb, Olfml1, Mrpl28, Rarres2, Atf3, Hnmt, Rsl1d1, Atp5mc2, Tyrobp,
Txn1, Dusp11, Taf11, Cd302, Anxa1, Sar1b, C18h18orf32, Hadhb, Tff3, Cd36, Mrpl32, Cyp51, Ddx27, Tbce, Tnfrsf12a, Rpl13a, Uba3, Sec22b, Ndufb8, Abi3bp, Psma6, Timm23, Pah, Irak2, Eif5,
Ndufa10l1, Ntmt1, Hopx, Sec23b, Rps7-ps20, Echdc2, Apoc1, Memo1, Cnn3, S100a10, Pop5, Sparcl1, Bbs2, Selenof, Ccn2, Sctr, Mrps33, Psma5, Cdk1, Chchd4, Mrpl15, Cxcl10, Bola1, Tprkb, Mrpl21,
Ythdf3, Urod, Lmbrd1, Lactb2, Atraid, Rpl10a, Rapgef5, Hprt1, Arl6ip5, Atp5f1c, Tagln2, Prdx1, Plrg1, Atp5mf, Ncbp1, G3bp2, Cnih4, Bckdhb, Cdc50a, Ywhae, Atp5pb, Eef1b2, Babam2, Slc25a33, Fgf9,
Nubp1, Vps51, Timm10b, Ndufb2

Down-regulated or lower (271):
Aadat, Abca2, Abhd14b, Acadm, Acsm2, Acss2, Acta2, Acy1, Adora3, Agpat1, Agxt2, Ak3, Akap17a, Akr1a1, Akr7a3, Anapc5, Anxa5, Ap2m1, Apoe, Arhgef18, Arl2bp, Atp1b1, Atp2b1, Atp5f1a, Atp5f1d,
Atp5mc3, Atp6ap2, Atp6v1a, Atrnl1, Bckdk, Bri3, Bsg, Btbd2, C13h1orf115, C1qbp, Calb1, Camk2n1, Cbs, Cbx6, Ccdc47, Ccng1, Cd74, Cdipt, Cfl1, Chchd3, Cic, Cisd1, Cisd3, Cmtr1, Coa5,
Copb2, Cops6, Cotl1, Cox7a2l, Crat, Crtap, Cryab, Crym, Ctbp1, Ctdsp1, Cuta, Cxcl12, Cxxc5, Cyp2e1, Dao, Dcxr, Degs1, Dgkg, Dhrs11, Dnpep, Dpp4, Dpp7, Dpys, Dusp3, Eef2,
Efr3a, Egf, Eif4g2, Epcam, Eps8, Erp29, Esd, Etfb, Ethe1, Ezr, Fam120a, Fam20c, Fcgrt, Fmo1, Fmo3, Fth1, Furin, Fxyd2, G6pc1, Gabarap, Gatm, Ggh, Glb1, Glod5, Glul,
Gnb1, Gpx3, Grhpr, Grn, Gstp1, Gstt3, Guk1, Hadh, Hao2, Hcfc1r1, Hk1, Hmgn1, Hrg, Hsd11b2, Hspa5, Hspa8, Ibsp, Igfbp5, Immt, Ip6k1, Kank1, Kcna2, Kctd6, Kdelr1, Kgd4,
Khk, Kiaa1191, Krt7, Lamp1, Lamtor2, Ldhb, LOC100125365, Lrp2, Lrpap1, Maf, Mbd3, Med25, Mgat4b, Mgll, Mgst1, Micos10, Mif, Mpnd, Mpp1, Mpst, Mrfap1, Mtarc2, Mxd4, Myh9, Ncoa1,
Ndrg1, Ndufb10, Ndufb7, Ndufs7, Ndufv2, Nfib, Nherf1, Nit1, Nit2, Nme2, Nnt, Nomo1, Nop53, Nptxr, Nrep, Nudt4, Oplah, Osgin1, Oxa1l, Pabir1, Pacc1, Palm2akap2, Pcbp1, Pck1, Pdia3,
Pdk2, Pecr, Perp, Pgam1, Pgk1, Pgm2, Pitpnb, Plbd2, Plcg1, Pnpla2, Ppp1cc, Ppp2cb, Ppp2r1b, Prph, Psma4, Psmd2, Ptgds, PTHR1, Ptpn11, Pttg1ip, Pxmp4, Pyroxd2, Rab29, Rack1, Raly,
Rap1gap, Rbis, Rbpms2, Rere, Retsat, Rnasek, Rnf10, Rnps1, Rpl12, Rpl23, Rpl29, Rpl6, Rps15, Rps19, Rpsa, Rtl8a, Sdcbp, Sdhb, Selenbp1, Selenop, Serbp1, Sert1, Sft2d2, Sgta, Slc19a1,
Slc22a12, Slc22a18, Slc22a2, Slc25a10, Slc25a3, Slc25a30, Slc3a1, Slc4a4, Slc6a8, Smad5, Smpd1, Snx3, Son, Sostdc1, Sparc, Spp2, Sptbn1, Src, Sumo3, Sypl1, Taldo1, Tardbp, Thnsl2, Tln1, Tmbim6,
Tns1, Tpcn1, Tpp1, Tpt1, Trappc6a, Trim28, Tsen34, Tspan3, Tubb4b, Uap1l1, Ugdh, Umod, Vdac2, Wbp2, Wdfy1, Wdr13, Wsb2, Xpo7, Xylb, Ybx1, Zfp36l1
